Organism: Homo sapiens
Source: BioGRID ORCS
Library: Human CRISPR Library v.1.1 (CRISPRn, knockout, Cas9)
Format: Pool, negative selection
Genes scored: 17995
Analysis: BAGEL
Hit criterion: Score.1 (Bayes Factor) > 0.0
Study: Behan FM (2019), PMID 30971826

Hits (1157):
GYPE, GTF2B, GINS2, EIF1AX, DNAJC9, DHFR, DARS1, CTDP1, CDC27, CCND1, BCL2L2-PABPN1, ARCN1, YRDC, VPS25, UBL5, UBE2I, TUBB, SRP54, SPC25, SNRPG, SNRPF, SNRPE, SNRPD3, SNRPB2, SF3B5,
SF3B3, SF3A3, RPS7, RPS3, RPS29, RPS28, RPS21, RPS15A, RPS14, RPS12, RPL7, RPL5, RPL37A, RPL34, RPL31, RPL3, RPL19, RPL18A, RPL13, RPA1, RGPD6, RAN, PSMB3, PSMA6, PRPF38A,
PRELID1, POLR2B, POLR2A, PLK1, PHF5A, PHB2, PCNA, ORC6, LTO1, NPIPA5, SNU13, MED11, MAT2A, LSM7, LCE1E, KIF23, KIF11, HSPA9, HMGCS1, H2BC18, H2BC15, H2BC9, H2BC7, SNRPD1, ANAPC10,
LRR1, THOC2, PSMD6, RPS4X, H2BC4, AURKB, RPS20, PRELID3B, PPP2CA, TUBA1B, USP39, SF3B6, RPL23, MAD2L1, MED30, EIF4A3, WEE1, XAB2, SNRPA1, PHB1, RPL8, RPA3, RPSA, PSMA3, CDK1,
BIRC5, SF1, RPS19, RPS23, MCM7, TICRR, SARS1, RPS8, SMU1, PSMD12, DHDDS, RPS15, PSMD11, NUP133, PUF60, CDC7, POLR2F, PSMC4, PLK4, GINS1, COPB1, ESPL1, LSM5, RRM1, PHGR1,
SF3B2, PSMA2, CDT1, TOP2A, PSMB6, EIF2B3, RBMX, SMC4, WDR43, POLR1F, RPS18, ERGIC2, RPS5, RPL36, PSMC2, HNRNPK, RPL21, PSMB1, NEDD8, MED6, GRPEL1, RPS11, WDR33, H3C13, SCAP,
DHX9, SEC61A1, NAA50, INTS9, PIK3CB, VCP, HINFP, RPL26, NPAT, RBX1, CDC20, EFTUD2, PSMB4, INTS11, PRPF19, H2AC14, TUBGCP3, GTF2A2, TPX2, SNUPN, POLD1, NUP155, GSPT1, POLR2H, PAM16,
IK, PTPN23, CDC6, SNAPC5, CHEK1, DYNC1I2, MYC, ERH, RPL15, PSMD3, RPL12, GTF2E2, RANGAP1, MED28, LUC7L3, PSMB2, EIF4A1, MED22, UBA52, NAPA, PRPF31, SNAPC4, CDC16, EIF3G, RHEB,
CSE1L, POLR2E, CDK7, CHMP6, TIMM13, SNAPC3, UBR4, SRSF2, POLR2G, COPB2, MED20, EIF3D, BRF2, ARL2, CRNKL1, RRN3, CENPM, CDC5L, PSMC6, NARS1, RACK1, SUPT16H, STX18, CDC23, SNRPB,
EIF2B2, UPF2, ELOC, RPL11, CHAF1B, TSG101, SNAPC1, USPL1, RHOQ, STX4, NRDE2, CDC45, RPLP1, SRSF7, SOD1, AHCTF1, POLR2C, CKAP5, PPIL2, BCL2L1, COPG1, DUT, NEDD1, COPA, RPL17,
UPF1, CPSF3, SKP1, KPNB1, LSM4, MED31, ACTR10, NOP58, MFN2, PLRG1, NSA2, VPS28, UBTF, TFDP1, SNAPC2, PRPF4, RPL27A, SPC24, SMC6, SMC5, IGBP1, SRSF1, NUP160, EIF2B4, TXNL4A,
TUT1, PSMA1, GNL3, POLR3A, MCM4, SPDL1, HAUS7, CDC123, TIMM23, EEF2, PRAMEF5, MCM5, SMG6, NCBP2, CFAP298, RACGAP1, RINT1, EIF3F, POLR2D, SCFD1, YJU2, MED17, SNF8, AFG3L2, CCNA2,
SF3B4, RUVBL2, CNOT3, PRAMEF6, CCNK, OGT, TRAPPC8, NUP85, PRPF8, TUBGCP4, RPL10A, SNRPD2, DTYMK, PCBP2, HEATR1, DHX16, RRM2, PAFAH1B1, SRSF3, SNRNP27, EIF1, SF3A1, ENY2, RPS16, HAUS3,
RPS9, RPS13, CLP1, MED27, PPIAL4G, NCBP1, POLR2L, SNRNP200, CDCA3, EIF3I, AQR, PPP1R12A, MCM6, MCM3AP, NUP214, LONP1, ABCE1, POLR3F, SLU7, FBXO5, PPWD1, MPHOSPH10, CWC22, HSPE1, MT1E,
DONSON, BUD31, SUPT5H, NUF2, SAP30BP, PPP1CB, EIF2B5, FAM86B1, UFD1, USP5, DHX15, RAD21, MED18, EIF3B, CENPC, HAUS1, TSR2, NUP58, PSMC1, TRAPPC3, MCL1, PSMD2, PMPCA, DMAP1, CLNS1A,
MFAP1, QARS1, EIF3A, TXNL4B, RPAP1, GTPBP4, RFC3, RPL35, CHMP2A, RPLP2, MCM2, SF3A2, PSMD14, SPIN2A, GINS4, RBM39, PPP1R15B, TANGO6, SART3, BUB1, RFC5, NSF, RAD51, ANKLE2, TUBA1C,
NKAP, ZNF69, YBX1, SPDEF, IPO11, RRAGC, NIFK, MDN1, NUP88, KRAS, NUDT21, PSMA7, CENPN, AAMP, NPLOC4, H2BC3, RPL18, ANAPC2, SNW1, FGFR2, DR1, CHAF1A, BCAS2, DDX6, CCT2,
PPP1R10, TBP, SFPQ, 729574, ZC3H8, SSU72, RPL4, HNRNPC, SDAD1, COPE, TPR, RPL36A, ELL, PMF1, MED14, NCAPG, TOMM22, SMG5, RPS27A, IARS1, PHAX, NOTCH2NLA, ADSS2, MED4, ESR1,
SSX4, PSMC3, PABPN1, HNRNPL, ELOB, THAP1, CPSF2, TARDBP, YPEL5, DDX56, SNRNP35, SUPT6H, XRCC6, RPL27, IMP3, TBC1D3F, MEPCE, DHX36, POLR2I, PRPF40A, RRP9, RPL35A, HAUS6, GTF2A1, THOC1,
UBAP1, LRRC37A3, LCE1C, GBF1, DNM1L, PSMA5, MAK16, ALG1L1P, KIN, RPS6, CCT3, HNRNPU, POLE2, KCMF1, ORC1, H2AC16, KRTAP4-11, DHX8, RPL32, NUTF2, ERVW-1, ATP2A2, RBM25, SPOUT1, ATP5ME,
UBB, ERCC3, EIF5A, ISCU, CSNK1A1, TTC27, SNRNP70, CDC73, CCT8, INCENP, LSM2, SMC2, TAF1B, ZNF207, RPL13A, BIRC6, PSMB7, MED21, BIRC2, PDPK1, PSMA4, SDE2, NOP56, NSL1, PRIM1,
SEC13, BUB3, DDX47, HCFC1, CDK11A, NUP93, DNAJC17, RPL6, EIF3E, NAT10, DDB1, UTP20, CENATAC, COPS6, EXOSC9, ZBTB35, ACTL6A, CENPK, PDCD7, VCY, CDK4, ANAPC1, KANSL2, EXOSC6, GPN2,
DNM2, ATP6V0C, SNRNP25, ZNF407, DNMT1, TPT1, RPL30, SRC, KRTAP5-6, ALG2, TTC1, NXF2, NIP7, ARF4, TRIAP1, EPRS1, UXT, CCT7, PMPCB, DYNC1H1, PREB, SON, CDC26, RNF113A, DDX24,
HAUS8, COPZ1, CTCF, ECD, DDX18, EIF4G1, ETF1, INTS8, RNPC3, UTP15, RPA2, RPS2, TOP1, MRPL34, RAE1, TGS1, BRF1, DBR1, PSMB5, DAD1, SACM1L, EIF5, EIF3C, VPS37A, DIMT1,
GPN1, POLR2K, PCBP1, FAIM, U2AF1, NUS1, CACTIN, CCT6A, ZBTB11, HUWE1, CARS1, PAICS, GTF2F2, NOP14, PRPF6, FOXA1, DDX20, GPX4, COPS5, MRPS35, ATP5F1D, PPIL4, HMGCR, RTF2, RABGGTB,
KRTAP5-10, PSMD1, EIF2S1, DPY30, GEMIN5, TYMS, NUCLEOLIN, FSAF1, HGS, EXOSC7, RRS1, PRPF3, DHX30, GMPS, LAMTOR3, CIAO3, NEK2, BRD4, ZNF830, DHFR2, RPL38, DNAJA3, SIN3A, FAM32A, LCE1F,
LARS1, MTREX, GTF2E1, PRAMEF2, POTEM, PMF1-BGLAP, GARS1, BCLAF1, ESS2, ING3, H2BC11, MCM3, KAT8, YARS1, SMNDC1, ZFX, SRRM1, XRN2, TCEAL7, MZT1, CDK9, RNPS1, FARSB, HSPD1, ICE1,
NAA15, INTS10, EIF2S3, EIF2S2, SDHB, TBX3, TARS1, DDX39B, RPL14, USP8, DDX21, ARMC7, RCL1, RPS24, PWP2, NARS2, AARS1, PRPF38B, EIF3M, H2AC15, AKIRIN2, ANAPC5, CMPK1, NCAPH, INTS2,
MTOR, RPL28, SGO1, BUD13, MRPL41, TOP3A, YTHDC1, GNL2, IFITM3, RPLP0, LSM11, WDR70, PSMD7, CENPE, RAD1, TRRAP, SYMPK, MTBP, SLF1, NCKAP1, BNIP1, CHMP7, THAP5, PDCD11, H2BC13,
RIOK1, LIMS4, H2BC21, RPL7A, SAT2, WDR75, TRAPPC11, RCC1, RPF2, RBBP6, PPAN, NOP16, ATP1A1, ZNF790, NDC80, RBM14, CENPW, CHCHD4, GTF2H2C, OPA1, ATP5F1A, AURKA, DDX10, HAUS5, PRC1,
GINS3, LCE2C, SEM1, SUCLA2, EWSR1, COPS8, EXOSC3, MIB1, FIP1L1, MED26, U2AF2, MLST8, GCNT3, ECT2, INTS4, SLC25A31, HAUS2, U2SURP, METTL16, VDAC1, TIMM44, NUP98, LCE3D, GRB2, DNTTIP2,
CRCP, NSMCE2, EIF5B, SNRNP40, CSTF3, RRP15, SS18L2, SETD1A, ZNG1A, CPSF6, SUDS3, PFDN2, STAM, CKS2, BTAF1, NFYC, GPKOW, RANBP2, OTUB1, WDR82, ADAR, HMGA1, COX7C, PSMD13, RRP7A,
POLD2, MED9, TOPBP1, SMC1A, MRPS21, TRNT1, RBM17, KRTAP9-4, CHERP, GML, SMARCB1, COPS2, DDX54, TOMM40, PISD, BRIX1, TRAF2, RPL24, SKP2, PABPC1, NAA38, WDR36, POLR3B, CPSF4, TRMT112,
UBE2D3, ZNF335, TM9SF3, ZC3H13, ALG11, INTS3, NUP43, RFC4, RBBP4, H2BC6, HYPK, RPTOR, ABCB7, WDR26, ARGLU1, NUDT4, MRPL17, NEMP2, SBDS, CAMSAP2, TFIP11, HEPN1, ZCCHC9, UGT2B7, BUB1B,
LCE2D, ZNG1C, NUDC, WDR77, DHX37, SYF2, ISG20L2, CYCS, PRMT1, PPAN-P2RY11, CUL3, SMARCA5, PDCL2, TMSB15A, ZNF285, GGTLC1, SAMM50, NUFIP1, KARS1, ALG10, H2BC8, INTS15, WDR5, TRIM49D1, CXCL11,
MRTO4, LCE1A, HSPA5, EIF3H, UTP11, MRPL47, PDRG1, GTF3A, NOL6, PCF11, HTATSF1, POLR2M, WARS1, PNISR, SMG1, TRPM7, NLE1, GGTLC2, KRTAP9-2, RNMT, WDR12, TFAP2A, RNF128, COX17, SRP9,
RFC1, GEMIN7, CLSPN, NOM1, ZWINT, MBOAT2, ETFRF1, EEF1A1, ANKHD1, PGAM4, ZNF429, MYBBP1A, CHMP4B, RWDD4, SAE1, CDC40, RBM22, MICOS10, DAP3, POLR1B, PFDN6, TAF1A, WDR55, KANSL3, TAS2R39,
IMP4, FUBP1, TMEM11, TINF2, LCE2A, SSX1, ZNF91, NVL, POLD3, C19orf25, PPP2R1A, ISY1, SDHD, CDCA8, METTL14, CELSR2, FDX2, H2AJ, COX7B, GPN3, H3-4, RB1CC1, RSL1D1, POLR3C, SPDYE1,
CNTN1, CIAPIN1, UBE2W, VARS1, TMEM168, SMG7, AATF, ACTR2, KNL1, RBM48, CC2D2B, UBC, TFAM, TCOF1, NRF1, DCTN2, SRBD1, VCX, PLA2G10, IFNA21, YKT6, CTR9, ABI1, NT5C3A, EIF2B1,
MBTPS1, CDC25B, MRPL35, SENP6, PES1, STK3, ATP5F1B, MRPL36, DPH3, DMRTC1, FARSA, ATP6V0D1, FGFR4, STXBP3, NMD3, CCNH, UBE2D2, PNN, DYNLL1, EBNA1BP2, PRP4K, SDHC, SRPRA, PPP1R11, ARMC5,
FBL, NOL7, DDX41, XPO1, ATP5MG, RAB1B, GNGT1, FAU, WNK1, THOC3, DCTN6, MAPKAPK5, NUP42, MIMS1, NAA10, POMP, KIF18A, SNHG32, ANLN, TMEM258, SMC3, PRKAR2A, LUC7L2, HYDIN, ACTB,
DNAJC11, SYNCRIP, EXOSC4, PKMYT1, POLR3K, POM121C, TTC7A, FAR2, CPSF1, VCF2, WASF2, MAP3K7, HARS1, ARPP19, ACACA, THOC5, RPF1, VCX2, GTF2H1, OSGIN2, RICTOR, BANF1, ADAM21, NUP153, KANSL1,
CCT5, LAS1L, TRAPPC5, BANP, RMI1, ANAPC11, UGT2B15, KRTAP4-2, ALG10B, SASS6, PAPOLA, NOL8, USE1, MRPL53, NOL11, STT3A, GOSR2, RPAIN, SRRT, ALYREF, POLA2, PSMD8, COXFA4, PAF1, TFB2M,
TAMM41, POLRMT, KCTD9, KRTAP5-11, RRP1, DCTN5, TAF1C, MCPH1, CCT4, KRT8, DRD5, ABHD17B, GRAP, TAF1, SFSWAP, RNGTT, PDCD2, TAF5L, CTNNBL1, EXOSC2, KRTAP5-8, TRAPPC1, UTP18, RAC1, NUP205,
WDR3, TAAR1, CDC42, MED7, ANGPTL3, DEXI, GHITM, TIMELESS, NDUFB9, DEFB114, POLR3H, CRCT1, CDAN1, CORT, YARS2, HNRNPA1, BORCS5, TAF4B, TUBGCP6, NCAPD2, CXCL10, NAA20, XAGE3, RMP64, CAPZA2,
RBM42, UBA2, LCE2B, RFK, CCNB1, TGIF1, EP400, ATP5MF, DTL, MRPS9, BAZ1B, EIF4A2, RPAP2, MRPL9, DDX3X, RPL23A, BBS5, REV3L, RSL24D1, PWP1, USP12, KBTBD3, EIF4G2, NOAZFP, GFM1,
IPO13, ZNF596, MRPS25, BCAP29, MED8, SLC38A2, VTA1

Screen: Cell-essential genes in MDA-MB-415
Genes with a Scaled Bayesian Factor (BF) greater than 0 were identified as fitness genes (hits) for this cell line in this CRISPR screen. The modified BAGEL analysis computed gene-level BFs by the sgRNAs by averaging them instead of summing them. A 5% FDR threshold was used.
Cells: MDA-MB-415 (Breast Cancer Cell Line)
Setup: Timecourse, 14 Days
Phenotype: cell proliferation
